Organism: Homo sapiens
Source: Harmonizome dataset CM4AI KOLF21J CRISPRi Gene Perturbation Atlas
Set type: gene perturbation
Association: gene-gene perturbation associations by differential expression of gene A following perturbation of gene B
Measurement: gene expression by RNA-seq

Increased expression (300):
ACAN, PCDHGA11, TMPRSS6, LMNTD2, TXLNB, CEBPA, FRG2C, FAM161B, OPRM1, CTSF, SLC16A6, SOX30, HGD, SNTN, ICAM5, GDPD3, VSTM2A, SPHKAP, SYCP3, RAPSN, C1orf105, INSYN1, STAB1, CLEC14A, RRP36,
RMI2, FAM151A, FNDC11, PLA2G2A, LPAR5, DSG1, NOTUM, ELP3, BSND, HEATR9, DDX43, PLEKHO1, ENTHD1, SLC46A3, ALOX15, SLC26A4, COL20A1, IL11RA, LAPTM5, HRH4, COL4A3, TAS2R5, UCN, GPR52, SIX3,
IL22RA1, CABP4, CX3CL1, ASMT, B3GNT9, B3GALT2, NLRP10, TMEM196, KCNE2, RLN3, RLN1, OCSTAMP, ANKK1, TMEM82, SUSD2, TSGA13, BTK, MYOM3, OR1A1, NOXO1, HGF, DEGS2, CASP4, CLEC19A, LMO7,
FETUB, DEFB106B, TCP11, TMEM229A, SAXO3, ACTA2, SPRR2F, CEACAM8, PROX2, TRIM31, IGSF21, DOK7, SPATA25, LY6H, SELL, REP15, ABCA9, CLEC6A, CLDN16, ZAR1, SPATA31H1, THSD8, MAP2K5-DT, MAP3K4-AS1, TEX46,
TMEM270, H2BC3, TRARG1, H2BC12, HASPIN, ALPG, GET3, EIF2S3B, SYT15, ACE2, COX8C, C10orf67, CKM, GOLGA6L4, IL31RA, MAG, NXPE1, TRIT1, ZNF280A, PTPRQ, RPS18, OAS3, PCDHA6, CAPN14, S1PR5,
ADGRG1, LRRC70, MPPED1, SAA4, CNTFR, CLDN22, S100P, CCR9, MYOT, LECT2, SCN7A, PRRT4, KLRF2, GZMM, SLX4, ATOH8, ZBTB1, CDH22, FOSB, ZMYND12, LYPD5, SPATA32, PSG3, PAG1, KRT17,
PHOSPHO1, PLCD4, GCGR, CLEC1A, PHGR1, ZNF534, DCSTAMP, POTEE, ROM1, ZNF519, ACKR1, MAPK11, CAMK2A, SLC25A30, AMMECR1L, IBSP, DNAH10, TF, TMEM204, F2RL2, CPA2, FIBIN, CAGE1, SPATA45, VWA3A,
TEKT2, HLA-DOB, SIGLEC16, RNASE11, DYDC1, PRKCSH, SLC6A20, MAMDC4, SDR42E2, ITGAL, BTNL2, PTGIR, LCN1, PLAC8, PTPN22, SLC46A2, OR6B1, GPRASP1, AIPL1, EEF1B2, HMX3, SMPD3, KCNA3, SERPINB8, GSTT2,
SYT5, PODNL1, ZNF763, BTG4, WAS, MPL, STK31, IFT81, GOLGA8R, TWIST1, RPEL1, PTGS1, MEST, PPP1R3C, CAND2, RORC, GABRG1, AGBL4, PTPN7, CAPS, MMS19, SLC51B, HOXD11, IL17B, ANPEP,
MRC1, ANGPTL5, MST1R, ZPLD1, LSM4, CEP89, RAMAC, KLRB1, STX1B, USP8, DUSP26, C22orf23, GALNT13, NXN, OR1F1, NAT1, AK8, CRYAB, ZNF101, NPC2, SRSF11, METTL16, ULK3, CIMAP3, PRKD1,
PLEKHM1, NPY1R, GMFB, URM1, C3orf52, POLA1, LIPE, STK32B, SDR39U1, CDC16, PNRC1, RUNDC3B, INTS4, SLC39A9, COTL1, SLC12A2, UBXN7, TRIOBP, ZDHHC1, PNN, DMD, HIBCH, FAM241A, IP6K2, PCCB,
CISD3, PPP1R14B, CANX, TENM2, SLC11A2, CDO1, MPC2, CECR2, PCBP1, CYTH1, PNMA8A, MAP3K9, KLHL11, SYNJ2, DDIT4, SNX16, SNTB1, RAD51B, TGIF1, CMKLR2, DTX4, HEMK1, KPNA5, PLAA, ZNF385B

Decreased expression (151):
OSCP1 GEM SEMA6C ZNF25 TRABD2B SCUBE3 METTL24 C17orf100 MED15 PTCHD4 TMEM150B DNAI2 GRAP2 SPINK1 TMEM86B EBF3 PIANP RAI1 CEP76 PAQR6 FUS ZRSR2 PLEKHG3 P2RY2 ABCA12
PSMA7 FSCN3 LGR6 BAAT SLC16A3 LRCH1 RCSD1 RAMP2 EXOC6 IL17RC KAT2A HELZ2 LTB4R C17orf78 SAYSD1 PKD1L1 G3BP2 ZBTB48 ASPSCR1 SMKR1 VSTM1 UPK2 GPR153 TMEM169 RASD2
NR5A2 UBA1 RGS2 MOG KLB LAT LOC122539214 MINAR1 CHCT1 EVI2B CCDC194 PLEK2 C2CD5 CDHR1 ACP5 ERVFRD-1 KCNS1 PIH1D2 ZDHHC11B GSTT2B PCDHB12 FBXL19 IL18 CCDC107 TDRD12
FAS ANKFN1 KIAA1217 CEP192 RPL21 GCNA SH3BP5 OPRD1 KCNAB3 KRABD5 GALNT12 DEDD PLEKHF1 SEH1L XBP1 CORO2A NPLOC4 CAPN6 ZNG1F SH2D3A PHETA1 IRF1 TMEM35A ROBO3 MOCS1
HBP1 ASIC2 MSI1 GEMIN5 SEC24B CDADC1 RSRP1 GPR18 INTS10 ANO4 NEDD4L COA6 ZYG11A RPS6KC1 RANBP9 RSPO2 CERCAM SNORC RAB19 TBC1D2B DUS1L TEC CABLES1 SDF2 NUDT16
ANKHD1 UQCRFS1 PDGFC ASTN2 ZDHHC7 BBIP1 XRCC5 METTL27 RBMX2 POLR2C ZBTB38 CAPS2 TP63 SLC24A4 C2CD4C C10orf88 CFAP53 WNT5A TMEM184C RILPL2 GINS3 SQSTM1 MELK HNRNPD ZNF543
ALG5

Set: PYGL
phosphorylase, glycogen, liver. This gene encodes a homodimeric protein that catalyses the cleavage of alpha-1,4-glucosidic bonds to release glucose-1-phosphate from liver glycogen stores. This protein switches from inactive phosphorylase B to active phosphorylase A by phosphorylation of serine residue 15. Activity of this enzyme is further regulated by multiple allosteric effectors and hormonal controls. Humans have three glycogen phosphorylase genes that encode distinct isozymes that are primarily expressed in liver, brain and muscle, respectively. The liver isozyme serves the glycemic demands of the body in general while the brain and muscle isozymes supply just those tissues. In glycogen storage disease type VI, also known as Hers disease, mutations in liver glycogen phosphorylase inhibit the conversion of glycogen to glucose and results in moderate hypoglycemia, mild ketosis, growth retardation and hepatomegaly. Alternative splicing results in multiple transcript variants encoding different isoforms.[provided by RefSeq, Feb 2011] (NCBI Entrez Gene Database, 5836)
